Organism: Homo sapiens
Source: Enrichr library LINCS L1000 Chem Pert
Set type: genes differentially expressed after treatment with a drug or compound
Resource: https://clue.io/

Up-regulated or higher (17):
AP1S1 BTBD7 CYP1A2 DNMT1 DPF2 DTNA HAVCR1 KAT7 MTA1 NRP2 PPP1CA PRY PTMA RB1 SFRP1 SHTN1 TBC1D1

Down-regulated or lower (16):
ATF1, CLDN7, AFF1, CEACAM5, HNRNPH3, LYRM1, ARHGAP28, FOXG1, ASGR2, RAB27A, CARMIL1, ATP9A, BRCA2, CCDC25, APOC4, TOR1A

Set: CPC009 PC3 24H-BRD-K29500995-10.0
